Organism: Rattus norvegicus
Source: Enrichr library DrugMatrix
Set type: genes differentially expressed in rat or human cells and tissues after a compound
Resource: https://ntp.niehs.nih.gov/drugmatrix/

Up-regulated or higher (341):
Nipsnap1, Gsta2, Fzd5, Atg101, Ccr5, Urah, Tmem158, Rexo2, Khk, Abcf2, Rhoc, Nudt21, Prelid1, Slc16a1, Dusp2, Kntc1, Srd5a3, Lig1, Lyar, Exosc2, Mov10, Mcpt1, Mvk, Sert1, Slc6a9,
Il2rb, Pts, Amfr, Ccna2, Prpsap2, Slurp1, Isca1, Adam10, Msrb1, Eif5, LOC685883, Trim28, Acyp1, Steap3, Ptpa, Tmcc2, Larp1, Mdc1, Hemgn, Pcsk7, Bsg, Rps17, P2rx2, Vamp2, Psma4,
Bud23, Thpol1, Alad, Cyp1a1, Fermt3, Pklr, Ran, Farsb, Psmd3, Hmox1, Ddx1, Hk1, Stk38, Foxm1, Ndufb8, Echdc2, Atp5f1d, Rps11, Nudt1, Ddx27, Mrps18b, Lgals3bp, Psmc2, Cyp1b1, Stmp1,
Ibsp, Kgd4, Ncaph2, Odc1, Tarbp2, Alpk3, Shmt2, Vps51, Nap1l1, Baz1b, C1qb, Zranb3, Alox15, Prg2, Adra2b, Dnase1l3, Rpl39, Rai14, Nedd4, Arf5, Spc24, Tap1, Tmem176a, Mki67, Rab11b,
Ybx1, Lrba, Brd2, Ltb4r, Dapk1, Usp7, Polr2i, Isyna1, Pcna, Cd320, Ubqln1, Hspa8, Apobec1, Ctbp1, C18h18orf32, Cox18, Mbd3, Marveld1, Or1e35b, Vps29, Cyb5a, Ppm1f, Pfkl, Rpl29, Muc17,
Tgfbr1, Nptxr, Pld2, Mrps5, Rbm3, Ube2l6, Pip5k1c, Kcna2, Mrps25, Zfp469, Nxt1, Gatad2b, Ghdc, Prdx2, Lcn2, Arl4a, Katnbl1, Rps3a, Capn9, Pcmtd2, Nup153, Trak2, Isg20l1, Phospho1, Arid2,
Ewsr1, Sars1, Cbx5, Neu2, Maml3, Oser1, Pom121, Vcam1, Cndp1, Mgat3, Stx1b, Slc4a1, Srrm2, Dazap1, Kat2b, Kifc1, Pabir1, Clybl, LOC100912041, Slc66a2, Eif4a1, Btf3, Hpn, Capn15, Hal,
Anapc15, Exoc3l4, Isca2, Gda, Sparc, Hnrnpf, Akr1a1, Iqgap3, Eif3g, Padi3, Taldo1, Olig1, Rrp7a, Daam1, Coa5, Eef1b2, Asns, Spon2, Dpf1, Cxhxorf38, Orm1, S100b, Tfrc, Ampd2, Serpini2,
Dynll1, Tp53, Mfn2, Hipk1, Ubqln4, Inpp5f, Tubb4b, Slc7a7, Igfbp5, Lcp1, Rps20, Gldc, Glmp, F5, Pkd2, Tfdp1, Prr13, Ndufs7, Ucp2, Arhgef7, Rgr, Nrbp1, Ifit1, Eif2s1, Lars1,
Srm, Asic3, Smad5, Cish, Prr14, Sdf2l1, Efnb3, Cpeb4, Adra1b, Or7a38e, Cyp2c22, Dohh, Gss, Kti12, Ywhag, Sike1, Acta2, Bach1, Slc14a1, Lage3, Nkg7, Ccne1, Hbs1l, RGD1563521, Kmt2b,
Prf1, Slc25a33, Mrfap1, Psmd13, Puf60, Sdhb, Map2k5, Abcb10, Polr2f, Rapsn, Atp1a3, Ppa1, Mtch2, Alox5ap, Jkamp, Smco4, Deaf1, ARD1, Rpp30, Septin5, Ppp1ca, Setd1a, Klhl22, Map4k3, Etf1,
Cdkn3, Mmp14, Creg1, Psme4, Hmga2, Pdzk1ip1, Rraga, Atp2b1, Tmpo, Rpl10a, Tars1, Gadd45a, Serpina3m, Manf, Ccng1, LOC682398, Ptgds, Emc6, Vwf, Smox, Slc6a18, Mag, Trir, Tnfsf12, Slpi,
Lamtor1, Hspa5, Limd2, Mybl2, Pecr, Itgb1bp1, Adora1, Adra1d, Lyz2, Lamp1, Abhd14b, Abtb2, Mrps11, Gata1, Psmc4, Degs1, Bcas2, Tollip, Mob2, Ncln, Scn4a, Dek, Arhgap8, Nr0b1, Apeh,
Gypc, Tpsb2, Otud3, Tmem222, Apoa1, Tpm4, Zranb2, Rnf114, Manbal, Dhrs1, Rpl32, LOC120102456, Psma1, Mgat1, Polr2c, Kel

Down-regulated or lower (259):
Gripap1, Park7, Uba2, Lsm14a, Mier1, Hmgb2, Arf4, Ceacam1, Zfand6, Furin, Stard7, Selenow, Sf3b2, Sypl1, B3GNT1, Ldha, Msl1, LOC685548, Kmt5a, Atp6v1a, Tnfsf13, Fcmr, Sec11a, Rpia, C1qbp,
Arhgdib, Ap1s2, Rsad2, Pck2, Rbm8a, Rnpep, Lig4, Tbce, Txn1, Ostf1, Strip1, Gpsm3, Cbfb, Cox5a, Ckap5, Calm3, Stmn1, Tyrobp, Mpp1, Bpgm, Phb2, Macroh2a1, Gstp1, Top1, Copb2,
Ube2b, Tagln2, Glcci1, Ciao2b, Rps8, Tm9sf1, Anxa1, Son, Cfl1, Wdr1, Pan3, Snrpel1, Dnpep, Mta2, Srgn, Tpt1, Rfc1, Rpsa, Csde1, Hnrnpk, Slc30a9, Ap2m1, Casp2, Cr1l, Il16,
Ttyh3, Cox7a2l, Rps15, Hmgn1, Nup93, H2ax, Itpa, HIAT1, Notch2, Smim14, Anp32e, Cdc50a, Hnrnpm, Brox, Cdkn2c, Clns1a, Tspan3, Snx5, Gpnmb, Ubl3, Ifngr1, Fam111a, Psma2, Pacc1, Cd74,
Zfp36l2, Diaph1, Rps6, Hmgn3, Ankrd13c, Urod, RGD1564906, Cd37, Rbm39, Mgst1, Txnip, Larp4b, Pacsin2, Ankrd10, Fcnb, Atp5mc3, Trappc13, Fbxo7, Myadm, Tmed9, Chchd3, Dnajc9, Pcbp1, Arhgap11a, Atp6ap2,
Rbbp7, Rbm10, Pgam1, LOC366772, Arrb2, Acaa2, Hopx, Msl2, Smap2, Mknk1, Psma6, Dync1i2, Fmnl3, Stk10, Sh3bgrl3, Cnp, S100a4, Cdr2, Snx3, Pnp, Tuba1b, Hp, Ppp1cb, Alas2, Arhgap45,
Lsp1, Babam2, Zfp36l1, Tmem14c, Cdh1, Lsm5, Rab6a, Vdac2, Rmi1, Cd53, Rab11a, Bnip3l, Rassf5, Ncapd2, Mrps23, Pnrc1, Osbpl9, Slc7a9, Mxd4, Cnot10, Chmp5, Calm2, Ndufv2, Cxxc5, Rps10,
Ybx3, Ahcy, Ldhal1, Coxfa4l3, Gmfg, Glul, Rab29, Ccl6, Nlgn2, Cops4, Rack1, Nme2, Sdcbp, Churc1, Nup210, Tprg1l, Selenof, Mpnd, Zfx, Uhrf2, Mmp9, Pgk1, Tmem50a, Use1, Akap17a,
Thada, Hp1bp3, Rab24, Xpo1, Spop, Nop53, Polr2g, Fundc1, Ywhah, Tmed7, Akt1, Prph, Nfe2, Dstn, Commd8, Cdk1, Skap2, Glod5, Arhgef3, Tacr1, Mkrn1, Ccni, Ptpn6, Ints14, Usp33,
Bcap31, Racgap1, Pgap6, Wipf1, Ndel1, Rpl23, Ltap1, Gpbp1, Stt3b, Rnaset2, Pik3cd, Haus4, Sub1, Xpo7, Vdac3, Emc10, Sod1, Cd2bp2, Ube2j2, Cdv3l1, Abtb1, Popdc2, Ca2, Arl2bp, RGD1561181,
Ndufa3, Cggbp1, Adora3, Unc93b1, Jchain, Rps19, Slc40a1, Maf1, Ube2r2

Set: Hydroxyurea-59 mg/kg in Saline-Rat-Bone marrow-3d
